CPC014 HT29 6H-BRD-A26199074-10.0
Homo sapiens, Enrichr library LINCS L1000 Chem Pert

Set type: genes differentially expressed after treatment with a drug or compound
Resource: https://clue.io/

Up-regulated or higher (47):
- ABL1 (ABL proto-oncogene 1, non-receptor tyrosine kinase)
- ADAMTS7 (ADAM metallopeptidase with thrombospondin type 1 motif 7)
- ADCYAP1 (adenylate cyclase activating polypeptide 1)
- ADH5 (alcohol dehydrogenase 5 (class III), chi polypeptide)
- ADRA2B (adrenoceptor alpha 2B)
- AK2 (adenylate kinase 2)
- AMDHD2 (amidohydrolase domain containing 2)
- ANAPC5 (anaphase promoting complex subunit 5)
- APOE (apolipoprotein E)
- ARHGAP28 (Rho GTPase activating protein 28)
- ARHGEF3 (Rho guanine nucleotide exchange factor 3)
- ASRGL1 (asparaginase and isoaspartyl peptidase 1)
- ATP6V0A1 (ATPase H+ transporting V0 subunit a1)
- BLNK (B cell linker)
- BLOC1S1 (biogenesis of lysosomal organelles complex 1 subunit 1)
- BTBD2 (BTB domain containing 2)
- C1orf35 (chromosome 1 open reading frame 35)
- CCL25 (C-C motif chemokine ligand 25)
- CDC14B (cell division cycle 14B)
- CDH3 (cadherin 3)
- CEP76 (centrosomal protein 76)
- CERS4 (ceramide synthase 4)
- CFAP45 (cilia and flagella associated protein 45)
- CFH (complement factor H)
- CLPX (caseinolytic mitochondrial matrix peptidase chaperone subunit X)
- CLTA (clathrin light chain A)
- CRB1 (crumbs cell polarity complex component 1)
- CREBBP (CREB binding lysine acetyltransferase)
- CREBZF (CREB/ATF bZIP transcription factor)
- EPS8L1 (EPS8 signaling adaptor L1)
- ETV2 (ETS variant transcription factor 2)
- GYS1 (glycogen synthase 1)
- HESX1 (HESX homeobox 1)
- HIGD1B (HIG1 hypoxia inducible domain family member 1B)
- HLF (HLF transcription factor, PAR bZIP family member)
- HMOX2 (heme oxygenase 2)
- HOMER2 (homer scaffold protein 2)
- IL13RA1 (interleukin 13 receptor subunit alpha 1)
- JPT2 (Jupiter microtubule associated homolog 2)
- MAIP1 (matrix AAA peptidase interacting protein 1)
- MNAT1 (MNAT1 component of CDK activating kinase)
- NOTCH1 (notch receptor 1)
- RNASEH2A (ribonuclease H2 subunit A)
- SNCA (synuclein alpha)
- SORBS3 (sorbin and SH3 domain containing 3)
- TRIM13 (tripartite motif containing 13)
- XK (X-linked Kx blood group antigen, Kell and VPS13A binding protein)

Down-regulated or lower (10):
- B4GALT7 (beta-1,4-galactosyltransferase 7)
- DNASE1L1 (deoxyribonuclease 1 like 1)
- NPR2 (natriuretic peptide receptor 2)
- LPGAT1 (lysophosphatidylglycerol acyltransferase 1)
- ATP8B2 (ATPase phospholipid transporting 8B2)
- AURKA (aurora kinase A)
- ATP6V0A2 (ATPase H+ transporting V0 subunit a2)
- CNPPD1 (cyclin Pas1/PHO80 domain containing 1)
- LOX (lysyl oxidase)
- EED (embryonic ectoderm development)
